Organism: Homo sapiens
Source: Harmonizome dataset LINCS L1000 CMAP Signatures of Differentially Expressed Genes for Small Molecules
Set type: small molecule perturbation
Association: gene-small molecule associations by differential expression of gene following small molecule perturbation
Measurement: gene expression by L1000 assay

Increased expression (114):
1060P11.3, ABCC3, ADIRF, AHNAK, AMOTL2, ANGPTL2, ANXA4, APOD, ARMCX2, ATP2B1, BASP1, BCAS3, BNIP3L, BTG1, CAPG, CAPN1, CCNG2, CD24, CD55, CDK19, CEP57, CFB, CIRBP, CP, CYP1B1,
DEFB1, DEPP1, DLG5, DNAJB2, DNAJC6, DPYSL2, DUSP10, EGFR, ENO2, F13A1, FADS3, FAXDC2, FGFR2, FN1, FNBP1, FZD7, G0S2, GPX3, GSE1, GSN, GULP1, HMGA2, HOXD1, IDS, IFITM1,
IGBP1, IGFBP6, IRS1, ITGA3, ITGAV, ITGB4, ITGBL1, JAG1, KDM5B, KDM5D, KLHL24, KRT19, LAMA3, LAMB3, LAMC2, LDOC1, LGALS3, LXN, MAP1B, MET, MMP7, MTSS1, MXRA5, NPC1, NRIP1,
OPTN, ORAI3, OSMR, PAPSS2, PLA2G2A, PLAAT3, PPL, PTK2B, PYCARD, RBKS, RELN, RTL8C, SEMA4C, SERPINA1, SERPINA3, SERPINF1, SFXN3, SLC16A6, SOX4, SPOCK1, SQSTM1, STC1, STXBP1, SULF1, SYNE3,
SYT17, TFPI, TFPI2, TGM2, TIMP2, TM4SF1, TRIM8, TSC22D3, VAT1, VTCN1, WFDC2, YPEL5, ZC2HC1A, ZNF423

Decreased expression (118):
- ADI1 (acireductone dioxygenase 1)
- ANP32E (acidic nuclear phosphoprotein 32 family member E)
- APOBEC3B (apolipoprotein B mRNA editing enzyme catalytic subunit 3B)
- ASF1B (anti-silencing function 1B histone chaperone)
- ATP5MC1 (ATP synthase membrane subunit c locus 1)
- AURKA (aurora kinase A)
- BCHE (butyrylcholinesterase)
- BIRC5 (baculoviral IAP repeat containing 5)
- BUB1 (BUB1 mitotic checkpoint serine/threonine kinase)
- C1QBP (complement C1q binding protein)
- CACYBP (calcyclin binding protein)
- CALR (calreticulin)
- CCNA2 (cyclin A2)
- CDC20 (cell division cycle 20)
- CDC25A (cell division cycle 25A)
- CDC45 (cell division cycle 45)
- CDC6 (cell division cycle 6)
- CDCA3 (cell division cycle associated 3)
- CDK1 (cyclin dependent kinase 1)
- CENPN (centromere protein N)
- CENPU (centromere protein U)
- CEP55 (centrosomal protein 55)
- CKS2 (CDC28 protein kinase regulatory subunit 2)
- CSE1L (chromosome segregation 1 like)
- CTPS1 (CTP synthase 1)
- CYCS (cytochrome c, somatic)
- DDIT4 (DNA damage inducible transcript 4)
- DDX39A (DExD-box helicase 39A)
- DHFR (dihydrofolate reductase)
- DNAJA3 (DnaJ heat shock protein family (Hsp40) member A3)
- DTL (denticleless E3 ubiquitin protein ligase adapter)
- ESPL1 (extra spindle pole bodies like 1, separase)
- EXO1 (exonuclease 1)
- EZH2 (enhancer of zeste 2 polycomb repressive complex 2 subunit)
- FABP5 (fatty acid binding protein 5)
- FEN1 (flap structure-specific endonuclease 1)
- FGFR3 (fibroblast growth factor receptor 3)
- FKBP11 (FKBP prolyl isomerase 11)
- FKBP14 (FKBP prolyl isomerase 14)
- FOXM1 (forkhead box M1)
- GBP1 (guanylate binding protein 1)
- GCH1 (GTP cyclohydrolase 1)
- GINS1 (GINS complex subunit 1)
- GINS2 (GINS complex subunit 2)
- GINS4 (GINS complex subunit 4)
- GLIPR1 (GLI pathogenesis related 1)
- GTSE1 (G2 and S-phase expressed 1)
- H2AZ1 (H2A.Z variant histone 1)
- H4C3 (H4 clustered histone 3)
- HACD3 (3-hydroxyacyl-CoA dehydratase 3)
- HSPD1 (heat shock protein family D (Hsp60) member 1)
- IFI44 (interferon induced protein 44)
- IFRD2 (interferon related developmental regulator 2)
- IL1RN (interleukin 1 receptor antagonist)
- KIF20A (kinesin family member 20A)
- KPNA2 (karyopherin subunit alpha 2)
- LBR (lamin B receptor)
- LIG1 (DNA ligase 1)
- LMNB1 (lamin B1)
- LRRC59 (leucine rich repeat containing 59)
- MAD2L1 (mitotic arrest deficient 2 like 1)
- MCM10 (minichromosome maintenance 10 replication initiation factor)
- MCM3 (minichromosome maintenance complex component 3)
- MCM4 (minichromosome maintenance complex component 4)
- MCM5 (minichromosome maintenance complex component 5)
- MCM6 (minichromosome maintenance complex component 6)
- MELK (maternal embryonic leucine zipper kinase)
- MYBL2 (MYB proto-oncogene like 2)
- MYCBP (MYC binding protein)
- NCAPG (non-SMC condensin I complex subunit G)
- NCAPG2 (non-SMC condensin II complex subunit G2)
- NLRP2 (NLR family pyrin domain containing 2)
- NME1 (NME/NM23 nucleoside diphosphate kinase 1)
- NOLC1 (nucleolar and coiled-body phosphoprotein 1)
- NOP56 (NOP56 ribonucleoprotein)
- NUSAP1 (nucleolar and spindle associated protein 1)
- PBK (PDZ binding kinase)
- PCLAF (PCNA clamp associated factor)
- PCNA (proliferating cell nuclear antigen)
- PFAS (phosphoribosylformylglycinamidine synthase)
- PHGDH (phosphoglycerate dehydrogenase)
- PLK1 (polo like kinase 1)
- POLE2 (DNA polymerase epsilon 2, accessory subunit)
- PPIF (peptidylprolyl isomerase F)
- PRC1 (protein regulator of cytokinesis 1)
- PSAT1 (phosphoserine aminotransferase 1)
- PSPH (phosphoserine phosphatase)
- QDPR (quinoid dihydropteridine reductase)
- RANBP1 (RAN binding protein 1)
- RET (ret proto-oncogene)
- RFC2 (replication factor C subunit 2)
- RFC3 (replication factor C subunit 3)
- RRM2 (ribonucleotide reductase regulatory subunit M2)
- SDF2L1 (stromal cell derived factor 2 like 1)
- SFRP1 (secreted frizzled related protein 1)
- SHCBP1 (SHC binding and spindle associated 1)
- SKP2 (S-phase kinase associated protein 2)
- SMC1A (structural maintenance of chromosomes 1A)
- SNRPB (small nuclear ribonucleoprotein polypeptides B and B1)
- SORD (sorbitol dehydrogenase)
- SRM (spermidine synthase)
- STMN1 (stathmin 1)
- SUB1 (SUB1 regulator of transcription)
- SUV39H1 (SUV39H1 histone lysine methyltransferase)
- TACC3 (transforming acidic coiled-coil containing protein 3)
- TFDP1 (transcription factor Dp-1)
- TIPIN (TIMELESS interacting protein)
- TK1 (thymidine kinase 1)
- TMEM97 (transmembrane protein 97)
- TMX1 (thioredoxin related transmembrane protein 1)
- TRIM14 (tripartite motif containing 14)
- TRIP13 (thyroid hormone receptor interactor 13)
- TSPAN8 (tetraspanin 8)
- TUBG1 (tubulin gamma 1)
- TYMS (thymidylate synthetase)
- UBE2S (ubiquitin conjugating enzyme E2 S)
- VRK1 (VRK serine/threonine kinase 1)
- ZWINT (ZW10 interacting kinetochore protein)

Gene list: BRD-K69932463_AZD-8055_MCF10A_24_h_1.11_um
